SIK3 knockdown 96h HEPG2
Homo sapiens, Enrichr library L1000 Kinase and GPCR Perturbations

Set type: genes differentially expressed after knockdown, knockout, mutation or overexpression of the named gene
Resource: https://clue.io/

Up-regulated or higher (300):
ADAM3A, ADAM5, ADAMTS20, ADCY10, ADGB, ADGRV1, ADRA1A, ADTRP, AFAP1, AFDN, AFF3, AGBL3, AGPAT4, AK1, ALDH1A2, ALOX15B, ANKRD26, ANP32CP, APEX2, ARHGEF15, ARL15, ASB8, ATF7, ATF7IP, B3GALT5,
BABAM1, BANK1, BBS7, BCL2, BFAR, BTN2A3P, CA1, CACNA1G, CBL, CCDC144A, CCDC177, CCN6, CD58, CDADC1, CDY1, CEP112, CETN1, CFAP68, CLCA3P, CLEC16A, CLIC5, CNNM2, CNOT4, CNR2, CRBN,
CSRP2, CTAGE1, CYP2D6, CYSLTR1, DELE1, DENND4C, DESI1, DGKB, DIAPH2-AS1, DIAPH3, DKFZP434C153, DLGAP1, DMC1, DNAH7, DOHH, DOP1B, DRICH1, EDC3, EFCAB11, EFNA5, ELOA2, ENG, ENTPD4, EPHA3, ERCC4,
ESS2, EXOG, F2RL2, FAM135A, FAM204A, FAM224A, FARP2, FASN, FBXO38, FCF1, FHL5, FKBP1A, FKBP8, FLJ21369, FLT4, FN1, FOXI1, FRMPD4, GAB1, GALR1, GAPDHS, GFRA3, GGCX, GIT2, GLRA3,
GNGT1, GNRH1, GOLGA6A, GPR85, GPX5, GRIN2A, GRM5, GRM6, H2BC17, HCN2, HECW1, HERC4, HHIPL2, HNRNPA3P1, HOXA3, HRC, HRK, HSD17B6, HSD3B2, HTR1B, IFNA8, IFT54, IL5RA, KCNK15, KCNS1,
KCNV1, KCNV2, KIAA0319, KLF8, KLHDC2, KLRA1P, KLRG1, KRTAP4-7, KRTAP9-9, LDHA, LINC00328, LINC01587, LMAN1L, LOC100093698, LOC100130331, LOC100131298, LOC100505960, LOC100507164, LOC51145, LPAR1, LPAR3, LPAR4, LRRN2, LRRTM4, LUZP4,
MAGEB3, MAGEB4, MAGIX, MC2R, MCF2, MCF2L2, MCRS1, MED14, MGC13053, MGC4859, MS4A2, MSH4, MSMB, MTAP, MTMR7, MUC1, N4BP2L2-IT2, NCAM2, NCKIPSD, NCSTN, NEUROD6, NIPSNAP3B, NKX3-1, NMBR, NOX3,
NPM1, NPY6RP, NR2C1, NXPH4, NYX, OR1A2, OR2F2, OR52A1, OR7E87P, PAMR1, PAPOLB, PDCD1LG2, PDE12, PDE6C, PDPR, PHAF1, PHC3, PI4K2A, PITPNM3, PKD1L1-AS1, PKN2, PLCL2, PMCHL1, PPEF2, PPP2R5D,
PRB4, PRICKLE3, PRKAA1, PRKAG2, PRMT8, PRO2012, PRY, PTPN22, PTPRJ, PUF60, PURG, PXMP2, RAB28, RAB9BP1, RAD52, RARS2, RASA3, RASGRF1, RBM26, RBMS2, RBMY2FP, REL, RFPL1, RGS10, RING1,
ROGDI, RORB, ROS1, RPH3A, RPL17, RPL9, RPS2P45, RPUSD2, RSF1, RSPH6A, SAA3P, SH2D3C, SIGLEC6, SIRT5, SORCS3, SOS2, SPAM1, SPRING1, SRD5A3, SRGAP3, SUSD5, SYCE1L, SYCP1, TAAR3P, TAS2R14,
TBXA2R, TCF12, TCFL5, TESPA1, TEX12, TEX30, TH, THAP3, THRA, THTPA, TIAM2, TLE4, TLE5, TMEM135, TMEM156, TMEM53, TNFRSF9, TNFSF18, TNNI3K, TOX4, TP63, TPGS2, TRIP6, TRMT44, TRPC4,
TRPC5, TTC12, TTTY2, TXLNG, UNC5C, USP24, USP49, VENTXP1, VHL, WDCP, WDR11, ZDHHC11, ZNF157, ZNF208, ZNF225, ZNF234, ZNF287, ZNF334, ZNF355P, ZNF674, ZNF695, ZNF770, ZNF80, ZNF81, ZSWIM1

Down-regulated or lower (300):
AAMP, ABCB8, ABCC8, ACD, ADAM20, ADRA1B, ALLC, APBB1, AQP6, ARL8B, ASB13, ASIC3, ASL, ASPA, ATMIN, ATP13A2, ATP1A3, ATP1B1, ATP6V0B, BFSP2, BICDL1, BICRAL, BLTP2, BMI1, BMP6,
BRF1, C14ORF56, C2CD5, CADM4, CAPN7, CARD10, CCDC93, CCND3, CCNF, CCR2, CCRL2, CCT8L2, CD14, CD19, CDC25A, CENPA, CHRNE, CHST12, CLCN2, CLN3, CLTB, CNOT9, COG4, COQ2, COX11,
COX7A1, CRYAA, CRYGD, CTSD, CTTN, CUX1, CXXC1, DAG1, DCAF11, DGCR2, DHX58, DLEU1, DLX6, DOK3, DOLPP1, DSG1, DSP, DYRK1B, E2F1, E2F8, EBNA1BP2, ECE2, EIF3J, EIF4EBP2, EML3,
ENTPD2, ENTR1, EPCAM, ERVMER34-1, ESD, ESPN, ETS2, EXOSC2, FAAP100, FAM8A1, FBXO42, FGF6, FMNL1, FMO1, FOXL1, GFRA2, GLE1, GMPPA, GMPS, GOSR1, GSTCD, GTF2E1, HGD, HLA-DRB6, HNF1A,
HSD17B4, HTR6, IARS2, IGHG1, IGLL1, INSL4, INTS15, IQSEC1, IRAK1, IRX4, IST1, ITGB5, ITSN2, KANK1, KCND3, KCNG1, KCNK7, KIF20B, KIF5C, KLF17P1, KRT10, KRT33A, KRT8, KRT83, KRT8P12,
L2HGDH, LAP3, LINC00312, LOC400084, LRP8, LSM14A, MAPK11, MCM2, MGMT, MIIP, MINDY2, MOCS2, MRM2, MRPS11, MRPS12, MRPS34, MTDH, MTHFD1, MVP, MYNN, NAGLU, NBR1, NCAPG2, NLGN4X, NPTXR,
NUMB, OR7A17, OSBPL10, P3H1, PAH, PARP16, PARP2, PCDHGA1, PCNP, PDE1A, PDE6G, PDIA2, PGM5, PIERCE1, PIN4, PLD2, PMS2P4, POLR1G, POLR2B, PPARG, PPAT, PPP1R14B, PRDM8, PRIM1, PROS1,
PSEN2, PSMC5, PSMD11, PSPN, PTPN12, PVR, RAB15, RABGGTA, RABIF, RAG2, RANBP10, RBL1, RBM47, RECQL4, RETREG2, RETREG3, RGR, RGS11, RGS17, RIOX2, RNF111, RNF13, RNFT1, RPL10L, RPL7A,
RPS15, RPS15A, RRBP1, RTEL1, S100A3, SAP30L, SARAF, SCNN1D, SDHAF1, SDHB, SEL1L, SEMA3B, SEPTIN4, SEPTIN7, SET, SFI1, SGPL1, SHBG, SHH, SLC13A2, SLC16A8, SLC18A3, SLC19A2, SLC22A3, SLC25A12,
SLC33A1, SLC35E2A, SLC37A4, SLC38A12, SLC7A6, SNAPC4, SNCB, SOAT2, SPDL1, SPHK2, SPTB, SRF, SRSF3, SRSF5, SRSF8, SSNA1, STAG2, STXBP2, SUPT16H, TAF6, TAOK2, TATDN2, TBC1D2B, TCEAL1, TEDC2,
TGFBRAP1, THAP11, TIAL1, TJP2, TMEM121, TMEM184C, TMEM267, TMEM50A, TMX1, TNFRSF25, TOLLIP, TOR1A, TPCN1, TPO, TRIB1, TRIB3, TSFM, TTC4, TTLL3, TUSC2, TVP23B, UBA7, UFM1, UNC119B, UPF3B,
USP1, USP6NL, VDR, WDR18, WDR41, WDR62, WEE1, XRCC5, YTHDF2, ZBTB5, ZC3H14, ZCCHC14, ZDHHC8BP, ZFTA, ZMPSTE24, ZNF142, ZNF222, ZNF250, ZNF276, ZNF358, ZNF443, ZNF688, ZNF764, ZWILCH, ZWINT
